MCF7 CYC116 100NM 24H
Homo sapiens, Enrichr library Sciplex Drug Perturbation Signatures 2025

Set type: genes differentially expressed after treatment with a drug or compound
Resource: https://jaspar.elixir.no/

Up-regulated or higher (500):
PPP1R12B, TMTC2, ATRX, CAMTA1, ZC3H13, FBXO34, OSBPL10, SLC25A5, TRAFD1, NALF1, BCKDHB, RPS17, SMAD3, SPIDR, GIT2, NPM1, NEDD9, ANKFY1, CA8, SH3D19, TACSTD2, FBXW11, GEMIN5, MED13L, ABCC1,
FARP1, DNMT3A, ARFGEF2, EEF1A1, CCDC150, BBX, RPL37A, HNRNPK, PBRM1, WWOX, PLEKHA7, SLC7A5, RPS18, LRP1B, CABLES1, CLSTN2, PREX1, KIDINS220, SPOCK1, MRTFA, LMCD1, PITPNC1, TRMT61B, ZKSCAN1, JUP,
SMIM44, IMMP2L, WDR4, EIF2S3, MYO1B, RPL5, MACC1, EXT1, CUX1, CTNNA1, RPL27, GDF15, PYURF, BCAS4, YTHDC1, XRCC5, ERBB3, CASK, UBL4A, TIMP3, MMS19, TBCK, DENND4A, CDKAL1, ACOXL,
EPHA4, MARCHF1, HS6ST3, CCND1, DPP9, MINDY3, SOX4, RPL7, CEP295, XKR6, ZFP64, ERC2, TSEN2, PODXL, EEF2, EPS15L1, TAF1, HECTD1, FOXJ3, EMSY, ARID1A, AP2S1, PXDN, SPIRE1, SLC3A2,
MGAT5, MREG, HEATR6, SCFD1, SF3B1, PSD3, BAZ1B, PHF14, TIAM2, PALS1, ATP9A, NHERF1, ARFGEF3, TMC4, ST8SIA6, HSPD1, JARID2, BCL7A, SEPTIN9, NAA25, TBCA, MMAB, TNPO3, RPL30, METRN,
UBE2H, BSG, LRP6, AKAP9, UGCG, XIAP, H2BC8, LCOR, UBE2G1, CD63, VPS53, ACBD6, CD47, MPP3, SLX4IP, RAP1B, KIF1B, PTBP3, FLNA, GRHL2, KPNA6, INVS, EIF3B, PLXND1, NPRL3,
ST3GAL1, CYBA, MDN1, ATP8B1, PODXL2, TUBGCP5, NPEPPS, ADGRV1, MED12, IGSF1, CA12, KMT2C, MGLL, ATMIN, ASAP1, NAAA, TOM1L1, KMT5B, SERBP1, IPO7, ZFHX3, QARS1, NFE2L2, XPO6, MACROH2A2,
AGAP1, LARP1, PKN2, LPP, MAP4K5, SCAP, FAF1, CSDE1, FUS, SCARB1, DSPP, PRRC2C, ANXA2, ZDHHC14, CRYBG1, APOD, RBM15, WWP1, DDX56, MLPH, PCDHB16, BICD1, TMSB10, ST3GAL3, MIDN,
BRWD1, RPL3, NAP1L4, SMURF1, SPATS2L, TNS3, RPS6, SCUBE2, RPS8, CD24, CAPRIN1, SBF2, YY1, GIGYF2, SEC62, DDI2, CXXC5, FREM2, TMBIM6, SPTBN1, RMND5B, RPL23A, CELSR2, POTEF, TXNRD1,
RERE, CACNA1D, ABL2, ULK1, ANXA11, ELF3, IER3, SUPT3H, STYXL1, INPP4B, ZNFX1, CHD1L, IL1RAPL2, RAPH1, PLCB1, RPS3, PTMA, PRPF40A, GOLGA2, CERS6, ARRB1, CACUL1, ENSA, SUPT5H, PARD3B,
PSMD6, MAPK8IP3, ANAPC1, TSC22D2, SYNCRIP, ARHGAP32, PRPF38B, RUNX2, IGF1R, KMT2A, FXYD3, EP300, CAPZA1, FGF13, HLCS, HIGD2A, FAM174B, NUP107, SAMD12, EEF1D, EIF4G2, GSE1, KSR2, DKC1, CCDC125,
LARS1, WDFY3, MEIS1, CFDP1, NONO, RPL8, MUC1, SCAF11, AOPEP, MCM4, ZRANB3, ADSS2, ECE1, PPARGC1B, HDGF, ABAT, WWP2, GAN, ILKAP, DSCAM, LOC102724023, EHMT1, TAOK1, TACC2, AHRR,
LRP8, VMP1, PTPRG, LRBA, AHCYL2, ESRRG, PCDH9, RNPS1, BCAS1, DTNA, MYOF, EEIG1, CALM1, VCP, MTSS1, IGFBP5, ANAPC10, RACK1, GNAQ, COX6C, ROBO1, HECW2, PGPEP1, PABPC1, RPL11,
ROCK2, WWC1, KIAA0232, PLEC, PHACTR2, TMED3, GLDN, PTK2, LARP4B, SLC15A4, AIMP2, STX16, ZNF398, CYP20A1, TCERG1, TRIO, ATP1B1, ESR1, RXRA, PRIM2, NAV1, EVI5, MON2, USP24, SNRPB,
BAZ1A, MTREX, SULF2, EIF4G1, PNN, PTPRK, CEMIP2, BAZ2B, FUT8, CYP1B1, LUC7L3, MAVS, BCAP31, TJP2, SEMA4D, SFPQ, EPB41L5, STARD13, KLHL24, NQO1, COA1, NHS, TMEM120B, TANK, RPL32,
SET, DUSP4, EEFSEC, N4BP3, DARS1, PDIA4, TOP2B, DPH6, SIPA1L3, SOS1, TENM4, BCAS3, NAP1L1, ATXN1, QSOX1, PSMB7, RPS19, ANAPC5, USP48, GALNT10, RSL24D1, RPS5, FLOT1, NHP2, NR6A1,
LAPTM4B, CREBBP, ABHD2, TTC3, ZDHHC24, LAMA4, STC2, RPSA, STAM2, RALGAPA2, SLC39A11, SEPTIN6, OPHN1, TMEM117, PNPT1, FGGY, FHIT, MACROD2, PPARG, NOL4L, DEPTOR, SPRED2, DNMBP, NIN, METTL16,
PI4KA, SMARCC1, SRGAP1, RUNX1, SRP14, PIGM, ZNF703, ZMYND8, PUM3, NRP1, DST, TUBB, U2SURP, HM13, TAOK3, FAF2, SUMF1, ZNF512B, TCF20, ENO1, CMIP, COL18A1, RHOD, MB21D2, NUAK1,
ZCCHC7, RNF223, SPTSSB, RPS7, RPS2, FOXO3, ZBTB7A, PPCDC, SMG1, KAZN, RCAN2, NBPF1, RC3H1, POU2F1, EDC3, NBEAL1, RYK, ABLIM1, TBX2, TBC1D22A, DIP2C, EIF3K, ACTN1, PTPRE, RPS25,
BMPR1B, RBPMS, PPP6R2, CYP1A1, GREB1, PPP1R13B, CFAP161, WDR25, CST3, USP3, DPYD, MTDH, ZHX2, IREB2, INTS2, RHBDD3, TXN2, COP1, POGZ, NAA50, CTBP2, CARMIL1, TET3, EPS15, KIAA1549

Down-regulated or lower (498):
AAGAB, ABCA12, ABCA5, ACAP2, ACSL3, ACTL6A, ACTN4, ADAMTS19, ADCY1, ADGRG6, ADIPOR2, AFDN, AGR2, AHCTF1, AKAP8L, ALKBH5, ALMS1, AMZ1, ANK3, ANKIB1, ANKLE2, ANKRD52, ANKS1B, AP1M2, APLP2,
APOLD1, APPBP2, AREG, ARF4, ARHGAP1, ARHGAP11B, ARID1B, ARID2, ARID4A, ARL15, ASH1L, ASXL1, ATAD2, ATF7IP2, ATM, ATP11C, ATP5F1E, ATXN2, ATXN7, ATXN7L1, B4GALT1, BANP, BASP1, BBLN, BICRAL,
BMP7, BMPR2, BRCA1, BRCA2, BRD4, BRF1, BRIP1, BTBD7, BTG1, CADM1, CALCR, CALR, CANT1, CANX, CAPZB, CBL, CCDC47, CD81, CD9, CDC27, CDC42, CDK7, CDT1, CELSR1, CENPP,
CEP15, CEP350, CFAP44, CHFR, CHLSN, CIZ1, CLDN3, CLIC4, CLIP1, CLTC, CMTM4, CNOT1, CNOT6, COL4A5, COX4I1, CRK, CSTPP1, CTSD, CYB561, CYB5B, CYRIB, DCAF5, DCAF7, DCBLD2, DDX5,
DDX6, DEGS2, DGCR2, DHDDS, DHX15, DHX40, DICER1, DIDO1, DKK1, DLG1, DLG5, DNAJB14, DNAJC1, DNM2, DNMT1, DPM1, DPY30, DSTYK, DTNBP1, EARS2, EEA1, EEF2K, EIF2AK2, EIF3H, ELAPOR1,
ELOF1, ELP2, ELP4, EMCN, EML4, EMP2, ENTREP1, EVL, EZR, FAM193B, FANCC, FBP1, FBXL17, FBXO42, FCHSD2, FGD4, FGF12, FLNB, FOCAD, FOXK1, FOXK2, FOXN3, FRMD5, FRYL, FUBP3,
FZR1, GALNS, GATA3, GATAD2A, GFRA1, GINM1, GLYR1, GNA12, GNA14, GNAS, GNB1, GNGT1, GNPDA1, GON4L, GPATCH2, GPBP1, GPC6, GPR137, GRB2, GTF2H3, H1-10, H3-3B, HID1, HIP1, HLA-E,
HMCN1, HMGB1, HNRNPC, HP1BP3, HS3ST3A1, HSP90B1, HSPA5, HSPB1, IARS1, ICA1, IDH2, IFI27, IFI6, IFITM3, IGFBP4, ILRUN, INSIG1, IRS1, ISG15, ITGB1, ITPKC, ITPRID2, JMJD1C, KANSL1, KAT6B,
KDM2A, KDM2B, KDM5B, KDM6A, KHDRBS1, KIAA1671, KIF11, KIF13A, KIF14, KIF21A, KMT2E, KNL1, KNTC1, KPNA1, KPNA2, KRT18, KRT8, LAMA5, LAMTOR4, LARP4, LDHA, LDLR, LDLRAD3, LDLRAD4, LGALS3BP,
LGR4, LIN52, LLGL2, LMBR1, LMNA, LNX1, LONRF2, LRIG1, LRRFIP2, LSM14A, LURAP1L, MACF1, MACROD1, MALRD1, MAP3K1, MAP3K20, MAP7, MAST4, MDM2, MECOM, MED13, MGP, MICU2, MIER1, MIS18BP1,
MKI67, MKRN1, MLLT3, MLXIP, MMP16, MPP7, MSI2, MTA3, MUC16, MYB, MYL6, MYO1E, MZT2B, NAPG, NBEA, NCAM2, NCBP1, NCOA1, NCOA3, NEBL, NEDD4, NEDD4L, NEK7, NHSL1, NIPBL,
NOS1AP, NPAS3, NPNT, NR2F2, NR4A1, NRCAM, NRDC, NRG3, NSD2, NSD3, NSMCE2, NTN1, NUCKS1, NUMB, ORAI2, ORC3, OSBPL9, OSGIN2, PALLD, PAN3, PAPOLA, PARD6B, PAWR, PCDH7, PDE7A,
PDE8A, PDXK, PGR, PIAS1, PICALM, PIGU, PIK3CB, PIK3R1, PIP4K2A, PIP5K1A, PKM, PKP4, PLEKHA6, PLXDC2, PLXNA4, POLE2, POLR2A, PPDPF, PPFIA1, PPIB, PPIG, PPM1B, PPM1D, PPM1H, PPP2R3A,
PPP2R5C, PPP4R1, PPP6R3, PRC1, PRKAR1A, PRKCA, PRKCE, PRLR, PRPF3, PRPF6, PRR11, PRRC2B, PRSS23, PSMA7, PSME1, PTDSS1, PTPN1, RAB10, RAB28, RAB31, RAB3GAP2, RAB5A, RAB6A, RABEP1, RAD51B,
RALGAPA1, RALGPS1, RARS2, RASSF8, RBBP4, RBFOX2, RBM39, RCOR1, REV3L, RFWD3, RGS3, RGS6, RHOBTB3, RHOC, RMND1, RNF111, RNF115, RNF24, RPL12, RPL38, RPL4, RPLP1, RPLP2, RPRD1A, RPRD2,
RPS15, RPS16, RPS27, RPS29, RPS6KB1, RPS9, RTN3, RTN4RL1, SACK1B, SCD, SCN8A, SCYL2, SDK1, SEC11A, SEC31A, SEMA3C, SENP6, SENP7, SERP1, SETX, SFMBT1, SFXN2, SGCG, SH3BGRL, SH3BP5,
SHANK2, SHISA9, SIDT1, SIK3, SIL1, SIN3A, SIPA1L1, SIRT1, SKA2, SKIL, SLC38A1, SLC39A6, SLC7A2, SLF2, SLMAP, SMIM14, SMURF2, SNRPD2, SNTB2, SNX29, SNX5, SNX8, SP3, SPATS2, SPICE1,
SPOP, SRGAP2, SRPK2, SSBP2, ST6GALNAC2, STARD10, STAT1, STK24, STX8, SUMF2, SYCP2, SYNE2, SYTL4, TAB2, TAC4, TAF15, TAF4, TANC2, TAPBP, TBC1D9, TBL1XR1, TCEAL4, TCF7L2, TENM3, TERF2,
TET2, TFF1, TGOLN2, THBS1, THOC7, TIAM1, TLK2, TMCC1, TMED10, TMEM131L, TMEM164, TMEM64, TMPO, TOM1L2, TOP6BL, TPM3, TPM4, TPR, TRERF1, TSC22D1, TTC19, TTF2, TUBA1B, TUBD1, UBB,
UBC, UBE2B, UBE3A, UBE3C, UBTF, UGDH, UNK, USP32, USP9X, VAPB, VAV2, VCL, VDAC2, VEZT, VKORC1L1, XPO1, XYLT1, YWHAZ, ZER1, ZNF37A, ZNF609, ZNF638, ZSWIM6
